Organism: Homo sapiens
Source: Enrichr library LINCS L1000 Chem Pert
Set type: genes differentially expressed after treatment with a drug or compound
Resource: https://clue.io/

Up-regulated or higher (68):
ADH5, AKR1C3, ALPK1, ATP2A3, B9D2, BATF, BRCA2, C5, CCDC91, CD80, CDH3, CLN8, CLPX, CMKLR1, CNOT3, CNOT8, CYP2R1, DDB2, DICER1, DNAAF11, DSG2, DUSP6, EP400, ETF1, GYS1,
HTR3A, HUS1, IFI44L, IFNGR1, IFT81, IL12A, IL22RA1, IL27RA, IL6ST, ITGB5, IVD, KCNMA1, KDM4A, LRP3, MAP2K2, MEIS3P1, MOCS2, MPZL1, NAXD, NBR1, NOTCH1, NOX1, NR4A3, NRG1, NSUN6,
NTRK2, PARD3, PATZ1, PDE4DIP, PPFIBP2, PPP1CA, PRKX, PRPF18, RPA2, SLC29A1, SPINK2, ST8SIA3, TAPBPL, TCF12, TSPAN3, ULK2, XK, ZNF329

Down-regulated or lower (28):
- ADIPOR2 (adiponectin receptor 2)
- AKR1B1 (aldo-keto reductase family 1 member B)
- AMDHD2 (amidohydrolase domain containing 2)
- APEH (acylaminoacyl-peptide hydrolase)
- ARHGAP25 (Rho GTPase activating protein 25)
- ARPC2 (actin related protein 2/3 complex subunit 2)
- ATXN7L1 (ataxin 7 like 1)
- AURKA (aurora kinase A)
- BAHD1 (bromo adjacent homology domain containing 1)
- C6orf62 (chromosome 6 open reading frame 62)
- CADM4 (cell adhesion molecule 4)
- CALM1 (calmodulin 1)
- CCND3 (cyclin D3)
- CLDN7 (claudin 7)
- DCAF6 (DDB1 and CUL4 associated factor 6)
- DERA (deoxyribose-phosphate aldolase)
- EED (embryonic ectoderm development)
- GOSR1 (golgi SNAP receptor complex member 1)
- HNRNPAB (heterogeneous nuclear ribonucleoprotein A/B)
- HNRNPH2 (heterogeneous nuclear ribonucleoprotein H2)
- NOS3 (nitric oxide synthase 3)
- OR2W1 (olfactory receptor family 2 subfamily W member 1)
- PHKB (phosphorylase kinase regulatory subunit beta)
- PLSCR3 (phospholipid scramblase 3)
- PTPRA (protein tyrosine phosphatase receptor type A)
- RRP1B (ribosomal RNA processing 1B)
- SH3BP5 (SH3 domain binding protein 5)
- UBR5 (ubiquitin protein ligase E3 component n-recognin 5)

Set: CPC015 HT29 6H-sulconazole nitrate-10.0
